# GSE41203 Obese 6Wks Mm Chip Islets

Organism: Homo sapiens
Source: Enrichr library Diabetes Perturbations GEO 2022
Set type: genes differentially expressed in disease samples or models against controls
Resource: https://appyters.maayanlab.cloud/#/Gene_Expression_T2D_Signatures

Up-regulated or higher (176):
ACADL, ACOT13, ACP1, ADCK1, AGR2, ALDH2, AMIGO3, ANGPTL1, APOC1, ARC, ARMC10, ASAH2, ASB11, ASTE1, ATF3, AURKAIP1, B4GALNT1, BAIAP2, BHLHE40, BOD1, BTG2, C8B, CBR3, CCK, CCL28,
CCL3, CD36, CEACAM1, CEBPB, CELA3A, CFAP263, CHAC1, CHD7, CIART, CLYBL, CNTNAP2, COL6A6, COQ10B, COX6A2, CRYAB, CSRNP1, CTTNBP2, CXCL2, CYTIP, DBP, DCN, DDIT3, DIO1, DOCK10, DUSP1,
DUSP23, DUSP4, ECHDC2, ECT2L, EGR1, EGR2, EID3, ELMOD1, ELP4, ENKUR, ERRFI1, EXOSC9, FAM81A, FGF21, FOS, FOSB, FOXRED2, FXYD3, FXYD6, GADD45B, GADD45G, GAL, GEM, GHRL, HAMP,
HAUS5, HEATR5B, HGFAC, HJURP, HMCN1, HPGD, HSD17B13, HSPA1A, HSPA8, IER2, IER3, IFRD1, IFT70B, IL18, IL1A, IRAK1BP1, IRS2, JAM2, JUN, JUNB, KCNE3, KLF2, KLF4, KLF6, KRT8,
LGI1, LIX1L, LMNA, LXN, LYVE1, MACROD2, MAFF, MAN2B1, MCTP2, METAP1D, MLF1, MT-ND3, MYO7A, NDUFS5, NDUFS6, NFIL3, NFKBIZ, NPAS4, NR1D1, NR4A1, NR4A2, ODC1, OLFM3, PCP4L1, PER1,
PGAP2, PGF, PHGDH, PLPPR4, PPARGC1A, PPP1R15A, PROM1, PROM2, PSAT1, PTTG1, RAB6B, RAMP1, RASD1, RBM15B, REC8, RGS2, RHOB, RIIAD1, RND3, RPL34, RPS9, RSPH4A, SDC2, SDR9C7, SERPINA6,
SLC15A2, SLC16A5, SLC4A10, SLC7A11, SMIM24, SMNDC1, SNAPC5, SOCS3, SRF, SUCLG2, TCEA3, TFPI, TFRC, TIPARP, TMEM14A, TMEM14C, TMEM243, TMEM255A, TMEM41B, TNFAIP6, TNR, TRIB1, TXNIP, UBLCP1, UFM1,
ZFP36

Study: GSE41203
